Organism: Homo sapiens
Source: Harmonizome dataset LINCS L1000 CMAP Signatures of Differentially Expressed Genes for Small Molecules
Set type: small molecule perturbation
Association: gene-small molecule associations by differential expression of gene following small molecule perturbation
Measurement: gene expression by L1000 assay

Increased expression (100):
1060P11.3, ACTG2, ADGRE5, AGRN, AMIGO2, ANKRD10, AREG, ASS1, ATF3, BLCAP, BLNK, BRD2, BTG2, CCND2, CD44, CD9, CDH11, CDKN1A, CES1, CLDN8, COL4A5, CTSA, CTSZ, CYFIP2, DBI,
DDB2, DEGS1, DST, DUSP1, F13A1, GADD45A, GADD45B, GAS6, GATA3, GATA6, GSE1, GSN, H1-2, H2AC6, H2BC12, H2BC21, H2BC5, H2BC8, HLA-DQA1, IER5, IGFBP5, INHBA, IRF6, ISG15, JAG1,
KDM5B, KLF4, KRT20, KRT8, LMNA, LMO3, LOC100272216, MAF, MAN1A1, MAOA, MAPK13, MUC2, MVP, MYH11, MYO6, NACC2, NAXD, NBPF10, NCF2, NDRG1, NEAT1, NT5E, OSR2, PEG3, PHLDA2,
PLA2G15, PLAU, PLN, PLXNA1, PNP, PTGER4, PTPRO, RGS2, S100A8, S100A9, SEMA3C, SLC2A6, SNAI2, STON1, TBX3, TFAP2A, TIGAR, TMEM158, TOB1, TPP1, TUFT1, TXNIP, UBQLN2, YPEL5, ZMAT3

Decreased expression (134):
ADD3 AKR1C3 ALDH1A1 ANP32B ANXA7 ASH2L ASPM ATP9A AZGP1 BAALC BACE2 BIRC5 C3 CALU CAPNS1 CBFB CCNA2 CCNE2 CCNF CD74 CDC42 CDK1 CDKN2C CENPA CEP55
CHPT1 CNN3 CNOT7 CP CRTAP CYB5A CYTL1 DCK DEPDC1 DHFR DLGAP5 DNAJA3 DUT EIF4EBP1 ERBB3 FABP7 FOLR1 FOSL1 FSTL1 GPC3 GPX1 GSAP GTF3A GTSE1 HLA-DRA
HMG20B HMMR HPRT1 HSD17B11 HSPA8 IFRD2 IGFBP3 IGFBP7 IL6ST IMPDH2 ITGA6 ITGB1BP1 KIF15 KIF20A KIF23 KIF2C KRT6B LAMC1 LAPTM4B LSM6 LYPLA1 LYRM4 MAD2L1 MCM10 MCM4
MIA MOK MTERF3 MTHFD1 NAP1L1 NBL1 NBN NNMT NPM3 NRN1 PAICS PARP1 PBK PFAS PHGDH PITX1 PLK1 POLE2 POLR3K PRIM1 PRMT1 PSAT1 PSPH PXMP2 PYCR1
RAD54B RCC1 RETREG1 RFC2 RFC3 RGS1 RNASEH2A RPA3 RPL22 S100B SERPINA3 SERPINB1 SHLD2 SLC1A4 SLPI SNX10 SPARCL1 SPC25 SRM SRP72 STC2 STK32B STMN1 TGFBI TIMP3
TM4SF1 TMEM165 TMPO TNFAIP6 TPM1 TPX2 TSPAN13 TUBB UGCG

Gene list: BRD-K32944375_NCGC00184834-01_A375_24.0_h_10.0_um
